Organism: Homo sapiens
Source: Enrichr library LINCS L1000 Chem Pert
Set type: genes differentially expressed after treatment with a drug or compound
Resource: https://clue.io/

Up-regulated or higher (98):
- AASS (aminoadipate-semialdehyde synthase)
- ABCC8 (ATP binding cassette subfamily C member 8)
- ACSF2 (acyl-CoA synthetase family member 2)
- ACTL7A (actin like 7A)
- ADAMTS8 (ADAM metallopeptidase with thrombospondin type 1 motif 8)
- ADCYAP1 (adenylate cyclase activating polypeptide 1)
- AKR1C2 (aldo-keto reductase family 1 member C2)
- ALDH9A1 (aldehyde dehydrogenase 9 family member A1)
- ALDOA (aldolase, fructose-bisphosphate A)
- APIP (APAF1 interacting protein)
- APOE (apolipoprotein E)
- ARHGAP12 (Rho GTPase activating protein 12)
- ARHGDIA (Rho GDP dissociation inhibitor alpha)
- ATF7IP (activating transcription factor 7 interacting protein)
- ATP6V0E1 (ATPase H+ transporting V0 subunit e1)
- B4GALT4 (beta-1,4-galactosyltransferase 4)
- BBIP1 (BBSome interacting protein 1)
- BCAP29 (B cell receptor associated protein 29)
- BMP15 (bone morphogenetic protein 15)
- CACNA1D (calcium voltage-gated channel subunit alpha1 D)
- CAPN10 (calpain 10)
- CASP1 (caspase 1)
- CASQ2 (calsequestrin 2)
- CCDC144A (coiled-coil domain containing 144A)
- CCKAR (cholecystokinin A receptor)
- CCNA2 (cyclin A2)
- CCR1 (C-C motif chemokine receptor 1)
- CD40 (CD40 molecule)
- CEP72 (centrosomal protein 72)
- CFH (complement factor H)
- CLEC1B (C-type lectin domain family 1 member B)
- CRTAP (cartilage associated protein)
- CXCL3 (C-X-C motif chemokine ligand 3)
- CXCL5 (C-X-C motif chemokine ligand 5)
- DNMT3L (DNA methyltransferase 3 like)
- DPYSL4 (dihydropyrimidinase like 4)
- DR1 (down-regulator of transcription 1)
- EDEM3 (ER degradation enhancing alpha-mannosidase like protein 3)
- EN2 (engrailed homeobox 2)
- EPCAM (epithelial cell adhesion molecule)
- EPHA3 (EPH receptor A3)
- EPS15 (epidermal growth factor receptor pathway substrate 15)
- ETV2 (ETS variant transcription factor 2)
- FOXN3 (forkhead box N3)
- GADD45A (growth arrest and DNA damage inducible alpha)
- GDF10 (growth differentiation factor 10)
- GHR (growth hormone receptor)
- GNAT1 (G protein subunit alpha transducin 1)
- GPD2 (glycerol-3-phosphate dehydrogenase 2)
- GRK6 (G protein-coupled receptor kinase 6)
- HDC (histidine decarboxylase)
- ICAM2 (intercellular adhesion molecule 2)
- IL17RB (interleukin 17 receptor B)
- ISYNA1 (inositol-3-phosphate synthase 1)
- ITGA2B (integrin subunit alpha 2b)
- KCNMA1 (potassium calcium-activated channel subfamily M alpha 1)
- KCTD14 (potassium channel tetramerization domain containing 14)
- KDM4A (lysine demethylase 4A)
- KRT84 (keratin 84)
- LHX3 (LIM homeobox 3)
- LMO4 (LIM domain only 4)
- LOC220594
- LOXL2 (lysyl oxidase like 2)
- MACO1 (macoilin 1)
- MCFD2 (multiple coagulation factor deficiency 2, ER cargo receptor complex subunit)
- NARS1 (asparaginyl-tRNA synthetase 1)
- NPAS2 (neuronal PAS domain protein 2)
- NPR1 (natriuretic peptide receptor 1)
- NPY (neuropeptide Y)
- NR0B2 (nuclear receptor subfamily 0 group B member 2)
- PACC1 (proton activated chloride channel 1)
- PIN1P1 (peptidylprolyl cis/trans isomerase, NIMA-interacting 1 pseudogene 1)
- PLS1 (plastin 1)
- PPP2R5B (protein phosphatase 2 regulatory subunit B'beta)
- PPP2R5D (protein phosphatase 2 regulatory subunit B'delta)
- PPP4C (protein phosphatase 4 catalytic subunit)
- PRKCI (protein kinase C iota)
- PTPRC (protein tyrosine phosphatase receptor type C)
- QKI (QKI, KH domain containing RNA binding)
- RALBP1 (ralA binding protein 1)
- RENBP (renin binding protein)
- RIPOR1 (RHO family interacting cell polarization regulator 1)
- SLCO5A1 (solute carrier organic anion transporter family member 5A1)
- SRCAP (Snf2 related CREBBP activator protein)
- STUM (stum, mechanosensory transduction mediator homolog)
- SYNGR3 (synaptogyrin 3)
- SYTL2 (synaptotagmin like 2)
- TANC2 (tetratricopeptide repeat, ankyrin repeat and coiled-coil containing 2)
- TGFBR2 (transforming growth factor beta receptor 2)
- TNFRSF11B (TNF receptor superfamily member 11b)
- TPI1 (triosephosphate isomerase 1)
- VWA7 (von Willebrand factor A domain containing 7)
- WFDC8 (WAP four-disulfide core domain 8)
- WSB1 (WD repeat and SOCS box containing 1)
- XK (X-linked Kx blood group antigen, Kell and VPS13A binding protein)
- XPNPEP2 (X-prolyl aminopeptidase 2)
- ZNF329 (zinc finger protein 329)
- ZNF451 (zinc finger protein 451)

Down-regulated or lower (128):
- AASDHPPT (aminoadipate-semialdehyde dehydrogenase-phosphopantetheinyl transferase)
- ABCC6 (ATP binding cassette subfamily C member 6)
- ABHD17A (abhydrolase domain containing 17A, depalmitoylase)
- ACSL5 (acyl-CoA synthetase long chain family member 5)
- ACTR5 (actin related protein 5)
- ADAM28 (ADAM metallopeptidase domain 28)
- ADAMTS6 (ADAM metallopeptidase with thrombospondin type 1 motif 6)
- ADGRE3 (adhesion G protein-coupled receptor E3)
- ADGRE5 (adhesion G protein-coupled receptor E5)
- AKAP9 (A-kinase anchoring protein 9)
- ALDH4A1 (aldehyde dehydrogenase 4 family member A1)
- ANKRD36BP2 (ankyrin repeat domain 36B pseudogene 2)
- APC2 (APC regulator of Wnt signaling pathway 2)
- APOC4 (apolipoprotein C4)
- ASGR1 (asialoglycoprotein receptor 1)
- ASIC3 (acid sensing ion channel subunit 3)
- ATP6V0A2 (ATPase H+ transporting V0 subunit a2)
- ATP6V0C (ATPase H+ transporting V0 subunit c)
- BIN1 (bridging integrator 1)
- BSPRY (B-box and SPRY domain containing)
- C19orf53 (chromosome 19 open reading frame 53)
- CABIN1 (calcineurin binding protein 1)
- CACNA1E (calcium voltage-gated channel subunit alpha1 E)
- CACTIN (cactin, spliceosome C complex subunit)
- CADM4 (cell adhesion molecule 4)
- CALM1 (calmodulin 1)
- CAPN2 (calpain 2)
- CAPNS1 (calpain small subunit 1)
- CASP3 (caspase 3)
- CCDC85B (coiled-coil domain containing 85B)
- CD24 (CD24 molecule)
- CD84 (CD84 molecule)
- CDC25A (cell division cycle 25A)
- CDK2 (cyclin dependent kinase 2)
- CDV3 (CDV3 homolog)
- CEACAM7 (CEA cell adhesion molecule 7)
- CES2 (carboxylesterase 2)
- CHD9 (chromodomain helicase DNA binding protein 9)
- CHIC2 (cysteine rich hydrophobic domain 2)
- CHRNA6 (cholinergic receptor nicotinic alpha 6 subunit)
- CLCA1 (chloride channel accessory 1)
- CLINT1 (clathrin interactor 1)
- CNOT4 (CCR4-NOT transcription complex subunit 4)
- CNOT6 (CCR4-NOT transcription complex subunit 6)
- CNTLN (centlein)
- CPNE1 (copine 1)
- CR2 (complement C3d receptor 2)
- CRIPT (CXXC repeat containing interactor of PDZ3 domain)
- CROCC (ciliary rootlet coiled-coil, rootletin)
- CRYBB1 (crystallin beta B1)
- CRYBB2P1 (crystallin beta B2 pseudogene 1)
- CSPG5 (chondroitin sulfate proteoglycan 5)
- CTNND1 (catenin delta 1)
- CYP2D6 (cytochrome P450 family 2 subfamily D member 6 (gene/pseudogene))
- DDOST (dolichyl-diphosphooligosaccharide--protein glycosyltransferase non-catalytic subunit)
- DHTKD1 (dehydrogenase E1 and transketolase domain containing 1)
- DKK3 (dickkopf Wnt signaling pathway inhibitor 3)
- DLK2 (delta like non-canonical Notch ligand 2)
- DMAC2L (distal membrane arm assembly component 2 like)
- DNAJC9 (DnaJ heat shock protein family (Hsp40) member C9)
- DPH5 (diphthamide biosynthesis 5)
- DSG2 (desmoglein 2)
- DUS1L (dihydrouridine synthase 1 like)
- DUSP4 (dual specificity phosphatase 4)
- EAF2 (ELL associated factor 2)
- EDA (ectodysplasin A)
- EED (embryonic ectoderm development)
- EFCAB14 (EF-hand calcium binding domain 14)
- EIF1 (eukaryotic translation initiation factor 1)
- EIF4A1 (eukaryotic translation initiation factor 4A1)
- ELAVL1 (ELAV like RNA binding protein 1)
- EML3 (EMAP like 3)
- ETS2 (ETS proto-oncogene 2, transcription factor)
- FAM184A (family with sequence similarity 184 member A)
- FASTK (Fas activated serine/threonine kinase)
- FBN1 (fibrillin 1)
- FGFR2 (fibroblast growth factor receptor 2)
- FOXD2 (forkhead box D2)
- FPGT (fucose-1-phosphate guanylyltransferase)
- GATA3 (GATA binding protein 3)
- GLOD4 (glyoxalase domain containing 4)
- GPR161 (G protein-coupled receptor 161)
- HAND2 (heart and neural crest derivatives expressed 2)
- HCG4 (HLA complex group 4)
- HFE (homeostatic iron regulator)
- HGFAC (HGF activator)
- HILPDA (hypoxia inducible lipid droplet associated)
- ICA1 (islet cell autoantigen 1)
- IHH (Indian hedgehog signaling molecule)
- JMJD6 (jumonji domain containing 6, arginine demethylase and lysine hydroxylase)
- LILRB3 (leukocyte immunoglobulin like receptor B3)
- LINC01558 (long intergenic non-protein coding RNA 1558)
- LSR (lipolysis stimulated lipoprotein receptor)
- LYRM1 (LYR motif containing 1)
- ME2 (malic enzyme 2)
- MTFR1 (mitochondrial fission regulator 1)
- MYL9 (myosin light chain 9)
- NIBAN1 (niban apoptosis regulator 1)
- NRCAM (neuronal cell adhesion molecule)
- NRIP1 (nuclear receptor interacting protein 1)
- OXCT1 (3-oxoacid CoA-transferase 1)
- P4HA2 (prolyl 4-hydroxylase subunit alpha 2)
- PSME2 (proteasome activator subunit 2)
- PSMG1 (proteasome assembly chaperone 1)
- QTMAN (queuosine-tRNA mannosyltransferase)
- RAI14 (retinoic acid induced 14)
- RBM48 (RNA binding motif protein 48)
- RBM6 (RNA binding motif protein 6)
- RFX5 (regulatory factor X5)
- RPL39L (ribosomal protein L39 like)
- RREB1 (ras responsive element binding protein 1)
- RXYLT1 (ribitol xylosyltransferase 1)
- SCAND1 (SCAN domain containing 1)
- SHB (SH2 domain containing adaptor protein B)
- SLC25A16 (solute carrier family 25 member 16)
- SLC25A46 (solute carrier family 25 member 46)
- SMNDC1 (survival motor neuron domain containing 1)
- SNCA (synuclein alpha)
- SRC (SRC proto-oncogene, non-receptor tyrosine kinase)
- TIMM17B (translocase of inner mitochondrial membrane 17B)
- TPD52L2 (TPD52 like 2)
- TRIB1 (tribbles pseudokinase 1)
- TUBB6 (tubulin beta 6 class V)
- UBE2L6 (ubiquitin conjugating enzyme E2 L6)
- UBE3B (ubiquitin protein ligase E3B)
- VPS72 (vacuolar protein sorting 72 homolog)
- YJU2 (YJU2 splicing factor homolog)
- ZMYM2 (zinc finger MYM-type containing 2)

Set: CPC014 VCAP 24H-hts 10859-10.0
